Organism: Homo sapiens
Source: Harmonizome dataset LINCS L1000 CMAP Signatures of Differentially Expressed Genes for Small Molecules
Set type: small molecule perturbation
Association: gene-small molecule associations by differential expression of gene following small molecule perturbation
Measurement: gene expression by L1000 assay

Increased expression (31):
- ATP9A (ATPase phospholipid transporting 9A)
- COL8A2 (collagen type VIII alpha 2 chain)
- HLA-B (major histocompatibility complex, class I, B)
- HLA-C (major histocompatibility complex, class I, C)
- HLA-F (major histocompatibility complex, class I, F)
- IFI27 (interferon alpha inducible protein 27)
- IFI6 (interferon alpha inducible protein 6)
- IFIT1 (interferon induced protein with tetratricopeptide repeats 1)
- IFIT3 (interferon induced protein with tetratricopeptide repeats 3)
- IFITM1 (interferon induced transmembrane protein 1)
- IRF9 (interferon regulatory factor 9)
- IRS2 (insulin receptor substrate 2)
- ISG15 (ISG15 ubiquitin like modifier)
- LAPTM4B (lysosomal protein transmembrane 4 beta)
- LGALS4 (galectin 4)
- LXN (latexin)
- MAP3K5 (mitogen-activated protein kinase kinase kinase 5)
- MARCKS (myristoylated alanine rich protein kinase C substrate)
- MFAP2 (microfibril associated protein 2)
- MX1 (MX dynamin like GTPase 1)
- NEFH (neurofilament heavy chain)
- NME4 (NME/NM23 nucleoside diphosphate kinase 4)
- PPIC (peptidylprolyl isomerase C)
- PRDX2 (peroxiredoxin 2)
- RTN2 (reticulon 2)
- SFRP4 (secreted frizzled related protein 4)
- SLC38A1 (solute carrier family 38 member 1)
- TENT5A (terminal nucleotidyltransferase 5A)
- TSPAN8 (tetraspanin 8)
- TWIST1 (twist family bHLH transcription factor 1)
- WDTC1 (WD and tetratricopeptide repeats 1)

Decreased expression (32):
- MAGEA3 (MAGE family member A3)
- CREB1 (cAMP responsive element binding protein 1)
- MOK (MOK protein kinase)
- TGFA (transforming growth factor alpha)
- MAGEA6 (MAGE family member A6)
- ATG3 (autophagy related 3)
- IGKV1-5 (immunoglobulin kappa variable 1-5)
- IDO1 (indoleamine 2,3-dioxygenase 1)
- IGFBP5 (insulin like growth factor binding protein 5)
- CA12 (carbonic anhydrase 12)
- CLU (clusterin)
- BCHE (butyrylcholinesterase)
- PLK2 (polo like kinase 2)
- GZMA (granzyme A)
- AMIGO2 (adhesion molecule with Ig like domain 2)
- ITGAE (integrin subunit alpha E)
- CMAHP (cytidine monophospho-N-acetylneuraminic acid hydroxylase, pseudogene)
- FABP4 (fatty acid binding protein 4)
- GALNT2 (polypeptide N-acetylgalactosaminyltransferase 2)
- PRAME (PRAME nuclear receptor transcriptional regulator)
- TFF3 (trefoil factor 3)
- PTK2 (protein tyrosine kinase 2)
- HYOU1 (hypoxia up-regulated 1)
- TUBB2A (tubulin beta 2A class IIa)
- ZBED2 (zinc finger BED-type containing 2)
- EIF5 (eukaryotic translation initiation factor 5)
- 1060P11.3
- S100A2 (S100 calcium binding protein A2)
- ALCAM (activated leukocyte cell adhesion molecule)
- TGM2 (transglutaminase 2)
- MAGEA12 (MAGE family member A12)
- IGHM (immunoglobulin heavy constant mu)

Gene list: BRD-K26838195_AST1306_HA1E_24_h_1.11_um
